Perturbed factor: CTCF (DataSet_03_056)
Species: Homo sapiens
Database: KnockTF
Method: differential expression after knockdown or knockout of a transcription factor or cofactor; direction is not given

Most changed genes, in the source's order (500):
ZBTB39 CTCF CLUL1 MAP1B OCRL PPA2 LOC100268168 SAAL1 XTBD1 TMTC2 BOLA3 PAX1 GTF2IRD2 STAG1 STC1 SEC11C TXNIP F2R CALCRL CA12 DET1 GLIPR1L2 N4BP2 DDHD2 SGK1
FXN CDC14A YPEL2 CTTNBP2 DTWD2 SCML2 CIZ1 PGLYRP2 LPXN HSD17B14 CPNE2 TRIM36 ZNF648 MIR3127 CLU CCDC141 KAT2B DDIT4L MIR618 IGF1R PRICKLE4 PBLD DENND4B ENTPD1 RBM45
MBOAT1 MIR617 GP2 DAPK1 ATXN1 ENPP3 VPS13A BCAS1 CRISP3 USP25 S100A10 MMAA ZNF582 MATCAP2 ANKRD46 GDPD1 DSEL MALT1 LYST ARRDC3 MIR604 MIR505 MTRNR2L10 MEST DDO
VSIG10L HOMER3 PDLIM5 MIR1224 RP9 SOX4 SNAR-F MMP16 ALB C1orf115 ZNF502 CC2D2A ATL1 FZD1 TP53INP1 POPDC1 SVIL EEF1A2 MBOAT2 USP38 TM4SF1 ENC1 METTL5 ZNF385B SCML1
ZNF706 LRRC59 SUSD2 ANKAR ZBTB16 TCF25 ANKRD31 TMC5 GGT7 AOX1 MID1 CD68 RHOBTB1 ISYNA1 SLIT1 MIR4266 PAG1 SHROOM3 VSIG1 MERTK MAP9 EXTL2 RIPK4 DOCK4 GSTA1
TSPAN6 TTC7B MID2 HINT3 EBF2 HOXD13 MIR553 MIR554 SLPI FZD5 BARD1 SGK2 HDDC3 IQGAP2 SCPEP1 MIR221 IL1RAPL1 APIP CDH26 CAMK2N1 TTC5 APP CA11 JPH1 UBE2Q2P1
ARRDC4 MIR4289 MIR193A BAMBI RUFY2 AMTN CCNB3 NXPH4 TMPO MIF4GD ERRFI1 TOM1L2 MIR222 RNF214 EOMES ABTB2 MIR32 TMEM14A ZNF836 HEY1 CTXN1 KRT80 BTBD9 EFNA3 RGR
SEPTIN3 DHRS13 PARD6A NPPC LINGO4 ARL4A IGF2BP3 QDPR UNC119 TACSTD2 VPS36 MIR3663 CNKSR3 IFIT1 PGC MIR3936 LRRTM4 TTN NFKB1 BCRP3 SMR3A CAT ZNF608 RP2 MTHFD1L
ACSM1 CNKSR2 BCHE CUL4B LTN1 CRIM1 PLXDC1 GPC6 TDRD1 CD22 EDA2R AKAP5 THBS1 TEX261 GPR63 KIF16B MAK MIR4256 RP9P ADAM7 EHD3 ARSG BANK1 TRIM45 PSTPIP2
SDF2L1 KIF5C MIPEP MED12L LRCH1 ASS1 DUSP10 ADORA2B TMEM158 SYN3 ETFDH GC C18orf54 CCDC88A CALCOCO2 PRR16 MIR520C CDIPT TEAD3 PKN3 GSTA4 TLCD1 REPS2 GLYATL3 PER2
ZNF736 EAF2 TPD52L1 MET MIR1249 CTSO IVL IL1RN ZNF185 CDC40 RAMP3 SRXN1 THEM4 IFT46 HERC3 TTC39C DNASE2B ZNF189 MIR4294 ANKRD29 CHST15 HSD11B2 AQP7 FADS1 PMVK
CABYR RBM24 MOGAT2 TSPAN16 LIN7A DPRXP4 SDCBP AMOT CPEB3 DOCK11 FBXW10B DEF8 MIPOL1 STON2 GHR MRPL23 AIF1L HTRA1 FHOD1 ZNF737 SPSB1 ARHGAP20 CPEB2 PRAME SIPA1L2
ZNF324 SECTM1 MIR502 VTRNA1-2 KRTAP4-11 GLRX2 ASF1A RPL19P12 EID2 SBK1 CALU PCDHB5 MIR519D LDHD VASH2 C14orf132 MIR645 MIR382 ADCY7 DZIP1 GRB10 NBEA NAALAD2 MAOA C12orf57
PGM5 UGGT1 LRRC31 ZNF622 PCDHB7 MIR1246 KRT82 MIR1250 TRIM16 MIR3692 TOMM40L EIF4E3 MIR3175 CNIH4 C1QTNF9 RIMBP3C ABHD11 MIR4316 MTMR10 EEF2K COX7B2 IFITM2 FBXL7 GSTM2 VTCN1
GSTT2B SH3BP5 CCM2 PCGF5 NLE1 LONRF2 TFPI DLEU2 FOXD4L1 RINT1 MIR545 SCARNA15 LANCL3 STOM DIO3OS MIR320E ARSB BACE2 AVPR1A AADACL4 HPR DHX30 NHSL1 CROT LRRC32
ELOVL5 GLYATL2 APAF1 MIR518A2 ACSS3 LRRN1 CBR3 C8orf34 MIR141 BCAP29 PSG3 LOC646214 RRN3P2 FYRD1 TWSG1 MIR153-2 DAPL1 MAF LRRC37B DPY19L2P2 CAMK1D ROPN1L NETO2 COPS8 DPH2
FGF13 MIR758 PNMA1 SPCS3 CHGB WDR70 AASS MIR218-2 CYSLTR1 CALB2 NCAM2 UQCRH SPAG1 CARTPT ITM2C UBXN10 PGBD2 DGAT1 MIR3145 RSPO4 KLHDC9 GUCA2B LRRC58 C1orf21 PCGEM1
ZNF684 LOC391322 GSK3B ZNF506 MIR2276 CCNG2 FOLH1 EFNB2 ZNF639 NUDT14 ERLIN1 ARL9 SPATA31J1 CCNH CREB3L2 NLRX1 TMEM144 PLAC8L1 BEND6 GDF1 RHOBTB3 MIR4311 MDK GPR27 RNF122
BMP1 TOX3 SIAE PIK3AP1 PGM2 TSPAN5 OLFML2A ZNF462 CNTNAP3 STAG3L1 SVIP MFSD6 ULBP3 LOC643387 HMGN5 CHUK PEAK1 TEKT5 SNX30 DIRC1 NCEH1 STK17A MIR4274 DBT LIMK2
FNDC3A ARK2N PTCH2 PFN2 BCL7A TRIM5 MIR647 GALC ZFP64 ACOT9 MAP3K5 CRNDE ARL2BP JPH3 SYNJ2BP SIGLEC14 SPAG8 SESTD1 ADD3 DENND1B KRTAP4-5 EFHC2 PPP3CA-DT NECAP2 GSTA3
